Organism: Homo sapiens
Source: Enrichr library LINCS L1000 Chem Pert Consensus Sigs
Set type: genes differentially expressed after treatment with a drug or compound
Resource: https://maayanlab.cloud/sigcom-lincs/#/Download

Up-regulated or higher (247):
ABCG1, ACSL1, ADCY9, ADGRE5, AEBP1, AKAP1, ANGPTL2, ANKRD11, APPL2, ARFGEF2, ARHGAP29, ARMC1, ARMCX1, ASPH, ASPM, ASPN, ATXN7, AUTS2, AZGP1, BAHCC1, BCAT2, BICD2, BPHL, C2CD5, CANT1,
CCNG2, CD36, CD44, CDKN1B, CDS2, CEACAM1, CGA, CILP, CNN3, COL15A1, COL16A1, COL3A1, COL5A2, CPB1, CREB1, CTSK, CTSZ, CUX1, CXCL11, CXCL12, CYP39A1, DCN, DDX21, DEGS1, DENND1B,
DENND5A, DLD, DMBT1, DMXL2, DNAJA3, DNMT3B, DPP4, DPYSL3, DSC1, DYRK3, ECHDC3, EDEM1, EEF1A2, ELP1, ENAH, ENOPH1, EPB41L3, ESF1, FBN1, FGL2, FILIP1L, FIS1, FLRT3, FN1, FRZB,
FXYD3, GAB2, GCH1, GINS1, GNA11, GNA15, GREM1, GSTT2, GULP1, HEPH, HERC5, HNRNPA1, HNRNPA3, HOXB6, HSPB8, IARS2, IFI44L, IFI6, IFIT1, IFIT3, IPO9, ISG15, ITGAM, JCHAIN, KCNK3,
KCTD14, KCTD3, KDM3A, KIF14, KIF16B, KIF20A, KIF5B, KLK5, KPNA2, L1CAM, LAP3, LDOC1, LGALS3BP, LMO3, LSM5, LUM, LY6E, MAF, MALL, MAP4K5, MAP7, MBOAT7, MBP, MCM10, MCM6,
MGP, MGRN1, MICU2, MLPH, MMP2, MTCL1, MX1, MYH10, NAA15, NACC2, NARS2, NAV2, NDNF, NEFH, NFE2L3, NID1, NOL11, NOTCH1, NRIP1, NVL, NXN, OAS3, PACSIN2, PAK1, PAXIP1,
PBX3, PCLAF, PCNA, PDGFC, PDGFRL, PDHX, PDLIM3, PDPK1, PGAM1, PHLDA2, PIEZO2, PKD2, PKP2, PLAT, PLIN2, PLN, PLS1, PLXNC1, PMP22, PMS1, PON3, PPARG, PPP2R5E, PRDX2, PRKAR1A,
PRKAR2B, PRKDC, PTGER4, PTGIS, PTH2R, PTPRE, PUS7, PYCARD, RAB11FIP2, RBPMS, RCAN2, RECK, RET, REV3L, RGS5, RIN2, RNF128, RNF38, RNPEP, RPS4Y1, RPS6KA5, RRS1, RTN2, SCGB1D2, SCGB2A2,
SCRIB, SCUBE2, SEMA3C, SEMA6A, SFRP1, SHB, SLC26A2, SLC38A1, SLC38A2, SLC39A6, SLC6A8, SMC1A, SNRK, SNRNP25, SNTB2, SORBS1, SPEN, SRGAP2, STK10, STON1, STUB1, STX3, SUCO, SVIL, TAGLN,
TARP, TASOR2, TDP2, TGFBR3, THAP11, THBS2, TIMP3, TLE4, TM7SF3, TRIM14, TRIM22, TTC39A, TYMP, TYMS, UCHL5, VPS13C, WWTR1, YME1L1, ZEB1, ZFPM2, ZNF750, ZZEF1

Down-regulated or lower (242):
ABLIM1 AGT AKR1B10 ALCAM ALDH1A1 ALDH2 ALDH3A1 ALDH3B1 ANXA1 ANXA11 ANXA5 APBB2 APOC2 ARAP2 ARID5B ASS1 ATF3 ATP5MC2 ATP6V1F BANF1 BIK BSG C3 CALB1 CAPG
CAPNS1 CAST CD3D CD3E CD52 CD59 CD74 CD83 CD9 CDH2 CDKN1A CHMP2A CLCA1 CLDN10 CLMN CLTB CLU COPE COPS7A COX4I1 COX6B1 CP CSPG5 CSTA CSTB
CXCL5 CXCL8 CYBA DAXX DAZAP2 DDIT4 DEFA6 DEFB1 DHRS9 DIPK1A DLK1 DNASE2 DOK5 DRC9 EFCAB11 EFHD1 EIF3D EIF3I EIF5A ELF3 ELL2 EMP1 EPHX1 ERGIC3 ESD
EYA2 F3 FABP7 FAM107A FAM171A1 FCGBP FGB FGFR3 FKBP5 FOXG1 FTH1 FUCA1 GABRP GLUL GMDS GNAS GOLT1B GPM6A GRAMD2B GRN GSN HIGD2A HLA-B HLA-DOB HLA-DRA
HMGA1 HMOX1 HSPB1 IER3 IFI30 IFITM3 IFT122 IFT20 IGBP1 IGFBP1 IGFBP2 IGFBP5 IL1B ITM2C JAM2 JPT1 JUNB KCNJ2 KLF9 KLHL24 KLK10 KLK11 KMO KRT13 KRT5
KRT6A KYNU LAMC2 LCK LCN2 LEFTY1 LGALS3 LIMS1 LLGL2 LMO2 LMO4 LPAR2 MAGEA3 MAL MLF1 MMP10 MMP12 MMP3 MMP7 MRPL40 MS4A1 MT1E MT1F MT1G MT1H
MT1HL1 MT1M MT1X MT2A MT3 MUC16 NDRG2 NEBL NMU NPC2 NRN1 OXA1L PADI2 PCDH9 PDCD4 PEA15 PENK PFKL PFN2 PI3 PLAUR POLD4 POU2AF1 PPP1R3C PRDX1
PRKCQ PRKCSH PRKD3 PRMT1 PRPF4 PRPS2 PSMB8 R3HDM4 RAB13 RARRES1 RASGRP1 RBP1 RCN1 RDX RGCC RGS13 RHOC RNASE1 RNASET2 RNF167 RPL36 RRAGD RRAS2 RUBCNL S100A10
S100A8 S100P SAT1 SCEL SCG5 SDC2 SEL1L3 SERPINA3 SERPINB2 SERPINB6 SH3GLB2 SLC1A3 SLC25A14 SLC35G2 SLC7A11 SPOCK2 SPRR3 SSR3 STC1 SYT17 TAGLN2 TCEAL9 TF TGFBI TMEM231
TMPRSS4 TNFAIP1 TNFAIP3 TRAPPC3 TRPM4 TSPYL5 TUBB TUBB2A TXNIP UCHL1 UGT2B28 UPK1B VSNL1 WFDC2 WIF1 ZIC1 ZYX

Gene set: Trimebutine
